MGS729 Murine age11wk heart male PPARalpha KO v WT GSE14395
Mus musculus, Enrichr library SysMyo Muscle Gene Sets

Study: GSE14395
Set type: genes differentially expressed in disease samples or models against controls
Resource: http://sys-myo.rhcloud.com/

Up-regulated or higher (6):
Lrtm1 Rbp7 Myot Casq1 Ndrg4 Tnnt1
